Lipopolysaccharide 11970143 human GSE5504 sample 3486
Homo sapiens, Enrichr library Drug Perturbations from GEO

Study: GSE5504
Set type: genes differentially expressed after treatment with a drug or compound
Resource: http://www.ncbi.nlm.nih.gov/geo/

Up-regulated or higher (376):
SLC1A2, CCL18, ISG20, PRPS1, ELOVL7, FCGR3B, NCF1, COXFA4L3, IKBKE, GBP3, MCOLN2, TNFAIP6, IFIT2, CCNA2, HLA-DQB1, CCL19, EHD1, GGH, CKB, KYNU, GK3, SLA, G6PD, IRF1, PANX1,
IFI6, MARCKS, PARP12, CCL15-CCL14, NFKB1, MAP3K8, CCL7, IL1R2, PSMB10, FADS1, NXT1, IRAK2, H2BC4, NFKBIZ, TAP2, TUBA1A, NCF1C, ADM, CCL20, TAP1, HLA-DQA1, LRRC32, MMP12, LY75, SLC2A6,
ENDOD1, GBP5, CCL23, LACC1, ACOD1, TRAF1, ATP2B1, PSTPIP2, HLA-DPA1, NFKBIA, RTP4, TUBG1, BACC1, MAOA, IL12B, TNIK, CD40, UBE2T, MSMO1, MTF1, HCAR3, IL15RA, MARCKSL1, ZC3H12A, SLC41A2,
RSAD2, TNFSF10, CCL4, IL6, TSPAN33, CXCL9, LIMK2, GSTM4, GNAI2, LAMP3, PRKAR2B, ETS2, OAS2, PPA1, GBP2, LYRM4, RRM2, ALOX15B, EFHD2, NME1, RPP40, IL15, TYMS, CMPK2, C1QB,
IFIT3, NT5C3A, SRI, CXCL10, PTGER2, HS3ST3B1, CCL1, RIGI, LILRB2, IER3, CSF1, CCL3, BIRC3, BAZ1A, C1QA, MMP7, LOC100507239, RAB33A, GPR84, OAS1, SKA2, IL32, IFNGR2, OAZ2, CHST2,
IFITM1, LYN, IL1B, IL7R, SLC39A8, GBP4, RTN1, CD82, LOC285628, CCL2, NDP, MT1M, USP18, GIMAP6, ZWILCH, CDC42EP5, LHFPL6, GCH1, ADAMDEC1, CLEC4E, CMKLR1, CSF2RB, MYO1G, C1QC, CCL8,
CD80, CD74, NEURL3, FPR1, CRIM1, EZH2, NDRG2, SAMSN1, PDCD1LG2, HMGCS1, CXCL8, MSC, PTX3, CCL5, GBP1, APOL3, LILRB1, SIGLEC10, FASTKD1, USP30-AS1, CXCL5, STEAP3, LOC100288617, SERPING1, SPECC1L,
NFKBIE, ADA, STAT1, STX11, C3AR1, IFI44L, PRG2, CEP55, NFE2L3, PNPT1, SQLE, SLC35F2, IFIT5, HLA-DRA, MX2, HMGN2P46, UXS1, NLRC5, SERPINB9, PTPRJ, CXCL3, AKR1C3, EBI3, BST2, SLC7A11,
MX1, TUBA4A, MAP1LC3A, H2AC19, S100A8, ENPP2, LOC731424, FILIP1L, KCNJ2, HLA-DRB3, LOC644090, SYT11, CD274, ASAP2, SIGLEC1, NME8, SLC9A9, NINJ1, ISOC2, XAF1, OAS3, CCNE2, TLR2, TUBA1C, SP110,
NFKB2, OASL, PLAAT4, CHI3L2, CDKN3, EPOP, CSF1R, TMEM255A, CCR7, ZG16B, PPIF, AMPD3, HCK, INSIG1, NAMPT, GP1BA, DTL, ISG15, STAT4, LOC100506762, ICAM1, LAP3, RAD51AP1, TNF, RARRES1,
FCAR, UBD, PSME2, GK, GYS1, EPB41L3, NDC80, ITGAV, PILRA, FPR2, PDE4B, BLNK, LGALS3BP, FPR3, JAG1, LSS, SOD2, SGPP2, TCF4, IDO1, LST1, CD38, UHRF1, PDLIM1, FBXO6,
PTGER4, PROCR, HSD11B1, TUBB, SAMTOR, LINC00158, FFAR2, BID, STK17A, ORC6, IFITM3, RASGRP1, APOBEC3B, ITGB8, LPIN1, AHR, CBR3, EPSTI1, SLAMF7, DCLRE1B, CXCL1, TYMP, NQO1, MIR155HG, FKBP5,
SERPINA1, IFIT1, FUT4, RELB, SAMD9L, CFB, IL7, PRKCD, GSTM2, FCGR3A, ZWINT, CTPS1, SLCO2B1, SAXO6, RNF19B, SHCBP1, PKM, TNFAIP3, SIGLEC12, APOO, TIMP1, TNFAIP2, LYSMD2, ADGRE1, TMEM97,
RIT1, LRRK2, PLA2G4A, TNFSF13B, ALAS1, PLEKHM3, S100A12, PTGS2, MS4A7, ZP3, RNF144B, PARP9, HMGCR, MPEG1, ADI1, IFI35, KANK4, TNFRSF9, STK26, OGDH, SINHCAF, NBN, SRXN1, IFI27, SAMD9,
IFITM2, SLAMF1, MMP14, ALCAM, G0S2, C3, BZW2, SLFN12, DDX60, SLC15A3, SIGLEC7, CXCL2, IRF7, MAD2L1, HERC5, DPYSL2, IFI44, ZC3H12D, PLSCR1, GPD2, GRAMD1A, APOBEC3A, PSMB9, CDK1, SMAD7,
CYP27B1

Down-regulated or lower (224):
NUPR1 FHL1 RAB38 SRSF6 NLRC4 TCEAL4 AGO1 VAT1L PKD2L1 EIF4EBP3 MME SORT1 DRC8 EPHB1 TDRD3 ANO5 FCMR HSDL2 ABAT GPAT2 MXI1 ARL4C SELENOP RNF128 TMEM91
LTA4H AARS1 LOC100510175 PCMTD1 TIGD2 PLXDC2 TMT1B PPP5D1P FRMD3 CSRP2 DPEP2 UTRN CHAC1 EGR1 C9orf57 BATF3 ASB2 HERPUD1 LOC100509635 PAQR8 TNFRSF21 NMB GALNT12 HCST ZMAT3
PHKA1 RFLNB TPD52L1 TOGARAM2 AMDHD1 DBP CTBS SCG5 CEBPG CBS XPOT CLIP4 DNASE2B PECR FBP1 RNASE4 HSBP1L1 S100P HS3ST2 LINC01010 TNFSF4 ST6GALNAC3 FOS GPER1 GFPT1
RETREG1 SYTL1 ERV3-2 CITED2 ASRGL1 GPCPD1 IL1R1 TNFSF8 TDRD9 RTN3 ICAM4 LOC100129550 KIAA1210 CPD PHGDH DCSTAMP DHRS9 KRT79 ASNS ST20-AS1 PAQR5 HPCAL1 EPRS1 FAM13A CDCA7L
TRIB3 DDIT4 MTMR1 SLC7A5 P2RX1 GJB6 TLR5 DUSP1 DDIT4L CLMP CTH FOLR1 FMO1 DANCR MLST8 EPS8 NLRP12 SHMT2 RTN4R RGS18 ADD3 FLRT2 RNF125 EIF4EBP1 SRD5A3
PRKACB F8 JAML TM6SF1 PELI2 CLGN KCNJ1 SLC38A1 CCNG1 ALDH1L2 PRNP ALDH5A1 LOC100505592 CRABP2 CCND2 SPOCD1 COL15A1 SLC16A10 IARS1 GPT2 BEX2 CDKN2B RHBDF1 CXCR4 SLC44A2
LYPLAL1 FHIT YPEL4 ITGA3 MIMS2 VSIG4 UCP2 MRGPRF TMEM121B TMEM71 ADGRE3 RGS2 ATG4A NMRK2 EMB ALDH2 IRS2 SIDT1 VWA5A EIF4B HPGDS LY96 HPGD PTER CDH1
GARS1 TBXAS1 TTC3 GPR34 PRKCB BEX4 RPS6KA2 TNFRSF10D CCPG1 GOLPH3L LOC100288939 NRCAM TLCD2 SNHG32 USP3 ST6GALNAC2 CDA TMEM170B P2RY13 B3GLCT SHISA2 ATOSA TXNIP LOC100507557 AGPS
SLC47A1 PIERCE2 EPB41L4A-AS1 ATF4 LOC729680 ZNF652 VLDLR PSAT1 PTGFRN BEX3 LRATD2 SESN2 TRIM73 SLC1A5 GGTA1P AMIGO2 SULF2 STXBP1 SPRY2 GCHFR FANCE SUCNR1 GRB10 RAB27A
